# SB-269970

Organism: Homo sapiens
Source: Enrichr library LINCS L1000 Chem Pert Consensus Sigs
Set type: genes differentially expressed after treatment with a drug or compound
Resource: https://maayanlab.cloud/sigcom-lincs/#/Download

Up-regulated or higher (245):
CHAF1A GLUL NT5DC2 ULK1 MAZ GBP1 SRM DSG2 TRIM29 KRT17 CCL2 DAB2 APOA2 ITGB2 PLEKHM1 PSMD3 PRMT5 DSG3 AFF1 CXCL9 MYBL2 LYZ VPS28 PRC1 PKM
FXYD2 HMG20B CRTC3 C1QA ASPN PIN1 KPNA2 ALDH18A1 AZU1 DHRS2 TIMELESS TCEAL9 AHSG POSTN SLCO3A1 GBP2 RAPGEF5 HACD2 S100A7 POLR3E CD93 TIMP3 KRT16 MAFB DHX30
SIM2 NFATC3 ADI1 CBX1 SLIT2 COL4A5 TARP TGFB1 GPC3 SOX9 APBB2 S100A9 TMSB15A PI3 CDC25B TACC2 TAOK3 NCAPD2 MEX3D IDH2 IGFBP5 HOXA10 PLEKHO1 ZEB1 HOXC6
PLCB1 PBX3 ANXA6 NCAPD3 IL32 KIF22 CRISP3 IL2RG SLC6A8 CD14 SYT1 NTRK2 MKI67 TBL1X UBQLN2 KIF20A NUDT9 TFF1 RAB5C SORL1 ANGPT1 CXCL10 TPM4 NDRG1 EPHA3
NR2F2 BAZ2A CDKN1B TM9SF3 SLC2A1 DACH1 PUDP ELANE MMP12 MNDA S100A8 PRTN3 BSG RNASET2 AURKB TACC1 ATP6AP1 PIEZO1 GPNMB CALCRL MYH10 NGRN PELI1 SUV39H1 F2R
NID1 PRKD2 CLCA2 PRDX2 BAZ1A DCHS1 ESRP2 ZNF185 RBM38 INPP5A HGSNAT C1QB SEMA3F RNASE2 MEIS2 VPS37B CCN2 GABRE KAZN FLT1 CLTB MXRA5 NAAA CDC25A ITGA5
SVIL CPE ZYX MCM10 FOSL2 VPS33B COL4A2 NMT2 MGP KMT2A ARHGDIB BGN LAMB3 PLK1 TCIM ANXA3 ADGRA3 AEBP1 MPZL2 SMARCC2 MAP3K5 ARID1A MAGEA6 RHOBTB3 TMPRSS4
GALNT6 CD99 MCM3 SPTSSA SHROOM2 RRM2 KRT15 ADGRF5 UBE2S PALLD HOMER3 RGCC SLC25A6 RABEP2 ANGPTL2 BMP2 LMNB2 TLE5 FUS JAG1 CAMKK2 BIRC5 SNCAIP DIAPH1 ESM1
GNPTAB AOPEP ASS1 STC1 SDC2 CA2 GTSE1 TSC22D2 PGD CEACAM5 FOXM1 CCL4 ESPL1 TPX2 ATAD2 PBK MARCKS EEF1A2 ENOPH1 BCAP31 CNPY3 KRT13 CALD1 EGR2 CAPN2
SNRPA1 CARM1 ACKR3 SFPQ ATP1A1 TNFSF10 RFC5 MCOLN1 CAMK2N1 RAD23B ST6GAL1 AREG FOCAD PERP PDE4B COBLL1 NUDT4 TACSTD2 SLC38A1 KLK3

Down-regulated or lower (246):
SERPINF1, COL21A1, ZBTB18, SLC15A2, PEG3, RPS27L, ZNF589, GSTP1, CFH, PHGDH, FCGBP, FABP7, CXCL2, KCNJ15, DES, GGA1, COPS7A, TGIF1, SEMA3A, SERPINI1, EDN3, ZNF586, SNX3, P2RX5, AP3S1,
IFI6, PTGS2, CD200, SELENOT, MALL, HMGN2, AK4, CTH, HERPUD1, IFITM1, MX2, SLC47A1, LGALS4, OGG1, CTSH, FKBP11, ENPP4, CRLF1, BMP5, TCL1A, HPGD, CAPN3, DNAJB2, RSRP1, UGCG,
DEFA5, FXYD1, PTP4A1, PNMA2, CDKN1C, QPCT, NSG1, ZNF184, P4HA1, POLR2I, IFRD1, ITGAE, LXN, HDDC2, TMEM243, DRC9, IL1A, ID4, ACSL5, LPXN, TCEA1, DNAJB9, SPAG16, MLPH, ZNF410,
NBL1, RNF139, TSPAN13, ATP6V1D, BECN1, F3, ADH1C, GPC4, DDIT4, NANOG, SPINK1, POT1, SOX17, ITIH5, BCAT1, ATF2, ISG20, FIS1, GNAS, PMP22, TBCB, AQP1, NDUFB5, CLCA1, SH3BGR,
UQCR11, MRPS33, CDH19, TSC22D3, KLK5, IMPA1, RAB38, ALDH3A2, AMIGO2, CCL21, NDUFB1, MME, WIF1, NPC2, MLF1, RORA, COX7A2, CD52, PTGIS, DMBT1, GNG11, APOBEC3G, GATM, S100B, CDKN1A,
TCEAL2, ST3GAL5, SERPINE2, FBN2, KCNE4, SCGB2A1, BET1, DNM3, OARD1, TXNDC9, SLC4A4, POLD4, CXCL14, CYB5A, AADAC, ARHGEF2, NXT2, IGFBP6, SCG5, IFIT1, TFPI2, BIRC2, ATG3, ROPN1B, VKORC1,
PCK1, SLC30A1, STUB1, CLK4, SLIRP, TOX, MBP, MT1M, SMARCA1, WFDC2, POLR2G, HERC6, MS4A1, SRPX, PRAME, TRIP6, CD36, GABARAPL2, CEP57, MT1F, FTH1, CRIP1, JCHAIN, FABP4, ATF4,
PLAAT3, GMFB, SEMA6A, BUD31, CDC42EP3, ADD3, SMC6, LIF, PLCB3, UCHL1, AKR7A2, VIM, PLGRKT, TNNT1, PLPP2, L1TD1, COMMD8, ADH1B, IRF7, CD59, CAMP, ADAMTS1, SCRG1, RGS2, RNASE1,
CBS, CCL20, TSC22D1, RAMP1, PEG10, ABCA8, PTGDS, NT5E, SELENOW, IL33, SLC75A1, UQCRQ, SPINT2, DDIT3, LRRC17, ALDH2, SEL1L3, QDPR, GJA1, REG1A, PLAGL1, CREBL2, FKBP1B, P2RY14, NDN,
RPL35A, GPM6B, RCAN1, CXCL5, SULT1C2, PLEKHA5, NUPR1, SST, PON3, CTSE, IFIT2, CCL19, CX3CR1, REG3A, ACKR1, ESR1, TXNIP, OAT, PRKAR2B, CGRRF1, LPAR1
